Increased proliferation in a p53 KO mutant background in hTERT-RPE1, Mutation: TP53 (ETG:7157) KO
Homo sapiens, BioGRID ORCS

KO of hit genes results in increased proliferation in a p53 KO mutant background

Cells: hTERT-RPE1 (Retinal Pigment Epithelium Cell Line)
Setup: Timecourse, 7 Days, Mutation: TP53 (ETG:7157) KO
Phenotype: cell proliferation
Library: GECKO v2 (CRISPRn, knockout, Cas9)
Format: Pool, positive selection
Genes scored: 20890
Analysis: MEMcrispR
Hit criterion: Score.1 (mean fold change) > 2.0 AND Score.2 (p-Value) <= 0.2
Study: Drainas AP (2020), PMID 32268084

Hits (128):
- NF2 (NF2, moesin-ezrin-radixin like (MERLIN) tumor suppressor): mean fold change 59.6
- PTPN14 (protein tyrosine phosphatase non-receptor type 14): mean fold change 34.6
- KCTD10 (potassium channel tetramerization domain containing 10): mean fold change 22.1
- TAOK1 (TAO kinase 1): mean fold change 14.9
- CAND1 (cullin associated and neddylation dissociated 1): mean fold change 12.3
- CUL3 (cullin 3): mean fold change 11.9
- AHR (aryl hydrocarbon receptor): mean fold change 9.71
- UBE2M (ubiquitin conjugating enzyme E2 M): mean fold change 8.05
- FRYL (FRY like transcription coactivator): mean fold change 7.59
- ITGB1 (integrin subunit beta 1): mean fold change 7.49
- NPIPA3 (nuclear pore complex interacting protein family member A3): mean fold change 7.25
- GNAS (GNAS complex locus): mean fold change 6.71
- ARNT (aryl hydrocarbon receptor nuclear translocator): mean fold change 6.08
- PTEN (phosphatase and tensin homolog): mean fold change 5.94
- MAP4K4 (mitogen-activated protein kinase kinase kinase kinase 4): mean fold change 5.9
- CYRIB (CYFIP related Rac1 interactor B): mean fold change 5.83
- NRP1 (neuropilin 1): mean fold change 5.6
- AMOTL2 (angiomotin like 2): mean fold change 5.3
- SAV1 (salvador family WW domain containing protein 1): mean fold change 5.01
- KEAP1 (kelch like ECH associated protein 1): mean fold change 4.8
- KCTD5 (potassium channel tetramerization domain containing 5): mean fold change 4.74
- CHD8 (chromodomain helicase DNA binding protein 8): mean fold change 4.57
- KIRREL1 (kirre like nephrin family adhesion molecule 1): mean fold change 4.37
- PDCD10 (programmed cell death 10): mean fold change 4.17
- ACTG1 (actin gamma 1): mean fold change 3.97
- MIR548A1 (microRNA 548a-1): mean fold change 3.94
- HAPSTR1 (HUWE1 associated protein modifying stress responses): mean fold change 3.88
- PRKACA (protein kinase cAMP-activated catalytic subunit alpha): mean fold change 3.82
- ARIH1 (ariadne RBR E3 ubiquitin protein ligase 1): mean fold change 3.77
- RAP2B (RAP2B, member of RAS oncogene family): mean fold change 3.53
- MIR548S (microRNA 548s): mean fold change 3.48
- LATS1 (large tumor suppressor kinase 1): mean fold change 3.45
- ARHGAP29 (Rho GTPase activating protein 29): mean fold change 3.39
- PARD3 (par-3 family cell polarity regulator): mean fold change 3.38
- ACTB (actin beta): mean fold change 3.33
- MOB2 (MOB kinase activator 2): mean fold change 3.15
- MIR4298 (microRNA 4298): mean fold change 3.15
- UBE2F (ubiquitin conjugating enzyme E2 F (putative)): mean fold change 3.09
- RNF7 (ring finger protein 7): mean fold change 2.93
- GRK2 (G protein-coupled receptor kinase 2): mean fold change 2.91
- ANKS3 (ankyrin repeat and sterile alpha motif domain containing 3): mean fold change 2.91
- FHL2 (four and a half LIM domains 2): mean fold change 2.87
- CAB39 (calcium binding protein 39): mean fold change 2.85
- FRMD6 (FERM domain containing 6): mean fold change 2.8
- TSC1 (TSC complex subunit 1): mean fold change 2.75
- FKBPL (FKBP prolyl isomerase like): mean fold change 2.75
- RNF19A (ring finger protein 19A, RBR E3 ubiquitin protein ligase): mean fold change 2.75
- CUL5 (cullin 5): mean fold change 2.74
- DCUN1D3 (defective in cullin neddylation 1 domain containing 3): mean fold change 2.66
- CCNC (cyclin C): mean fold change 2.62
- BRD1 (bromodomain containing 1): mean fold change 2.61
- ERP27 (endoplasmic reticulum protein 27): mean fold change 2.59
- MIR4668 (microRNA 4668): mean fold change 2.58
- MIR519A1 (microRNA 519a-1): mean fold change 2.57
- LILRA6 (leukocyte immunoglobulin like receptor A6): mean fold change 2.55
- MIR153-1 (microRNA 153-1): mean fold change 2.55
- CACNA2D1 (calcium voltage-gated channel auxiliary subunit alpha2delta 1): mean fold change 2.54
- RNF146 (ring finger protein 146): mean fold change 2.53
- CAP1 (cyclase associated actin cytoskeleton regulatory protein 1): mean fold change 2.5
- TSC2 (TSC complex subunit 2): mean fold change 2.49
- RALGAPB (Ral GTPase activating protein non-catalytic subunit beta): mean fold change 2.47
- MIR6836 (microRNA 6836): mean fold change 2.45
- MIR4296 (microRNA 4296): mean fold change 2.44
- MIR4790 (microRNA 4790): mean fold change 2.43
- MIR586 (microRNA 586): mean fold change 2.41
- YTHDC1 (YTH N6-methyladenosine RNA binding protein C1): mean fold change 2.4
- MIR484 (microRNA 484): mean fold change 2.4
- MIR6128 (microRNA 6128): mean fold change 2.39
- NAA30 (N-alpha-acetyltransferase 30, NatC catalytic subunit): mean fold change 2.39
- RAB25 (RAB25, member RAS oncogene family): mean fold change 2.38
- CEBPB (CCAAT enhancer binding protein beta): mean fold change 2.37
- ZFR (zinc finger RNA binding protein): mean fold change 2.37
- HSPA13 (heat shock protein family A (Hsp70) member 13): mean fold change 2.36
- USP17L12 (ubiquitin specific peptidase 17 like family member 12): mean fold change 2.36
- CPEB4 (cytoplasmic polyadenylation element binding protein 4): mean fold change 2.34
- MIR6086 (microRNA 6086): mean fold change 2.33
- STIP1 (stress induced phosphoprotein 1): mean fold change 2.33
- GATA6 (GATA binding protein 6): mean fold change 2.32
- MIR941-1 (microRNA 941-1): mean fold change 2.31
- PCDHA2 (protocadherin alpha 2): mean fold change 2.31
- PRELID2 (PRELI domain containing 2): mean fold change 2.29
- SPTAN1 (spectrin alpha, non-erythrocytic 1): mean fold change 2.28
- DNAJC1 (DnaJ heat shock protein family (Hsp40) member C1): mean fold change 2.26
- TNFAIP1 (TNF alpha induced protein 1): mean fold change 2.25
- ARRB2 (arrestin beta 2): mean fold change 2.25
- TTLL9 (tubulin tyrosine ligase like 9): mean fold change 2.24
- KLHL21 (kelch like family member 21): mean fold change 2.23
- MIR3916 (microRNA 3916): mean fold change 2.23
- PLXNA1 (plexin A1): mean fold change 2.22
- ODAD3 (outer dynein arm docking complex subunit 3): mean fold change 2.21
- EP300 (EP300 lysine acetyltransferase): mean fold change 2.21
- SCN9A (sodium voltage-gated channel alpha subunit 9): mean fold change 2.19
- RBMY1D (RNA binding motif protein Y-linked family 1 member D): mean fold change 2.18
- SOCS6 (suppressor of cytokine signaling 6): mean fold change 2.18
- ARHGAP35 (Rho GTPase activating protein 35): mean fold change 2.18
- GP5 (glycoprotein V platelet): mean fold change 2.17
- MIR4712 (microRNA 4712): mean fold change 2.15
- AKT3 (AKT serine/threonine kinase 3): mean fold change 2.15
- DAZAP1 (DAZ associated protein 1): mean fold change 2.15
- CPNE8 (copine 8): mean fold change 2.12
- ECHDC2 (enoyl-CoA hydratase domain containing 2): mean fold change 2.11
- MIR147A (microRNA 147a): mean fold change 2.1
- RBM5 (RNA binding motif protein 5): mean fold change 2.09
- FSD1 (fibronectin type III and SPRY domain containing 1): mean fold change 2.09
- UMOD (uromodulin): mean fold change 2.09
- CCDC7 (coiled-coil domain containing 7): mean fold change 2.08
- UBE2L3 (ubiquitin conjugating enzyme E2 L3): mean fold change 2.08
- KIF3C (kinesin family member 3C): mean fold change 2.08
- ASAP2 (ArfGAP with SH3 domain, ankyrin repeat and PH domain 2): mean fold change 2.08
- PDC (phosducin): mean fold change 2.08
- KMT2D (lysine methyltransferase 2D): mean fold change 2.07
- SPAST (spastin): mean fold change 2.07
- NAP1L5 (nucleosome assembly protein 1 like 5): mean fold change 2.07
- MCIDAS (multiciliate differentiation and DNA synthesis associated cell cycle protein): mean fold change 2.06
- ZNF280C (zinc finger protein 280C): mean fold change 2.06
- COX7A2 (cytochrome c oxidase subunit 7A2): mean fold change 2.06
- H2AZ1 (H2A.Z variant histone 1): mean fold change 2.05
- UBAP2L (ubiquitin associated protein 2 like): mean fold change 2.04
- JAM2 (junctional adhesion molecule 2): mean fold change 2.03
- FLCN (folliculin): mean fold change 2.03
- KDM6A (lysine demethylase 6A): mean fold change 2.02
- TSPAN5 (tetraspanin 5): mean fold change 2.02
- TGFB1I1 (transforming growth factor beta 1 induced transcript 1): mean fold change 2.01
- NLGN4Y (neuroligin 4 Y-linked): mean fold change 2.01
- RBP3 (retinol binding protein 3): mean fold change 2
- CORO1C (coronin 1C): mean fold change 2
- MIR587 (microRNA 587): mean fold change 2
- SPCS1 (signal peptidase complex subunit 1): mean fold change 2
